Organism: Homo sapiens
Source: Enrichr library RNAseq Automatic GEO Signatures Human
Set type: genes differentially expressed between conditions of a GEO RNA-seq study

Up-regulated or higher (250):
EGR1, ATF3, WHAMM, RUBCN, SPHK1, LIPA, RELA, SAMD9, SAMHD1, CTNNBL1, PATL1, TRIM14, SOCS3, PI4K2B, CBR1, HLA-F, LGMN, KLF6, CD274, HERC5, NFKB2, ELOVL7, IFIT3, COL4A1, PARP14,
ZC3H12A, BTN3A1, APOL1, PHF11, MFSD12, NR4A1, FBXO32, B3GNT2, RHBDF2, GTPBP1, IFI6, CTSS, OAS1, PLAAT4, RNF19B, TRIM5, APOL6, PARP10, HERC6, CXCL2, HELZ2, IKBKE, NBN, CNP, CXCL3,
BCL2L13, ADAR, NLRC5, SP140L, TFPI2, PPA1, JUN, SQOR, PLSCR1, UBA7, FYTTD1, SIX1, NDUFA9, DTX3L, TRIM26, PML, GBP4, CXCL5, NUP50, RBMS2, ATP10A, TRAFD1, LAP3, TDO2, NMI,
USP15, CMTR1, FST, OAS2, IFI35, ETV3, MAP3K14, SOD2, CD38, NECTIN2, DUSP5, EHD4, DDX60L, NUDCD1, GBP3, MAP3K8, SERPINE1, ZFP36, TRIM69, CASP7, RNF114, SNPH, PPP1R15A, GNB4, ETV6,
NFE2L3, HIP1R, CDK18, RIGI, RNF213, TRIM22, NUAK2, SLC6A9, NAPA, CREM, NAMPT, MASTL, KLF4, MX2, PNPT1, IRAK2, GOLGA7B, AMOTL2, AP5B1, ABCD1, TNFSF10, XAF1, NOCT, IER2, MXD1,
RANGAP1, IFI30, LIFR, RRBP1, TRIM38, FYB1, SERPINB9, IFIT5, PARP9, UBE2L6, SHFL, BAZ1A, FOSL2, TAP2, USP18, TRANK1, LGALS9, PRKD2, RASSF10, CD68, NTNG2, IRF1, IFIT1, IFIH1, SPATS2L,
BIRC3, B2M, N4BP1, TSKU, HLA-E, OGFR, THEMIS2, ETS2, ZC3HAV1, EIF2AK2, PSME2, PSMB8, UBE2Z, IFI16, CTSL, TAP1, MOV10, PSME1, NUB1, WARS1, PSMF1, TRIM25, C1S, TRIM21, TMEM109,
CFH, PSMB10, APOBEC3F, APOL2, WASHC4, CSF1, CYLD, MLKL, PLEKHA4, STAT1, OAS3, ISG20, C1R, PLPP3, IFNL3, TLR3, STAT2, HLA-C, IFNL2, NCOA7, FAM135A, IL18BP, NT5C3A, HLA-A, MYD88,
SP110, FAS, CEACAM1, C6orf62, NFKBIA, LGALS3BP, TMEM62, LY6E, IFI44, SMARCA5, BLZF1, SP100, MSC, IRF2, MCL1, PLAUR, IFITM1, HLA-B, PMAIP1, TAPBP, PCGF5, DNAJA1, DDX60, TNFAIP3, AIDA,
NRG1, BATF2, TDRD7, ZFP36L2, SH3KBP1, FMR1, IL4I1, OASL, PARP12, IFIT2, JAK2, IFI44L, OPTN, TMEM140, IRF9, MDGA1, IFITM3, CSRNP1, SLC12A7, ARL5B, TGM2, CMPK2, SLC25A28, HMOX1, ZNFX1

Down-regulated or lower (250):
CTDSPL, ANXA13, CORO2A, DDIT4, SCD, LAMB2, CACNA1D, ERRFI1, UBE4B, PTPRB, ADAMTS10, LLGL2, EEF2K, LOXL2, PRR11, CMTM4, SLC2A3, CACNA1H, EIF3L, ATG16L2, SQLE, CCDC183, EHD2, FOXN3, FER1L4,
AJM1, PKD1L2, GAL3ST1, TMEM184A, SYT12, TNFRSF10D, CES5AP1, CBX5, CST1, IGFBP1, MYRF, ADGRL1, MT1X, SLC22A23, PERP, CAPN12, ASPH, PGK1, FGFRL1, DIPK1B, TSC22D3, SFXN3, RALGDS, ARHGAP33, SLC25A29,
ERMP1, ITGB4, PREPL, HSPG2, TUBA1A, MLXIP, CDON, CA12, GPCPD1, RBL2, COL21A1, SLC16A7, FAM171A1, TOM1L2, ACSS2, MTSS2, RAB26, RAP1GAP2, FOXA1, GALNT10, TTC3, KCNK5, DNAJC22, MVD, PCSK6,
CYP26B1, CA9, SLC12A2, PLCXD3, PLEKHH2, SEMA4G, FCGBP, HR, BAIAP3, RNASE4, HCN2, MXI1, FURIN, HID1, DSG2, EIF4A2, CASTOR3P, CPD, MUC5B, GRB14, ABCA3, CDH17, PNPLA7, ARRB1, HS6ST1,
ABCA7, PPP1R3E, LFNG, FHOD1, GPI, LIN7A, PC, SLC16A5, ENO2, JUP, NGEF, AQP3, GBE1, BICDL1, AKAP1, B4GALNT4, PDGFA, GIPR, STRA6, MUC5AC, NEURL1B, PAN2, DIXDC1, KIF12, PER2,
SLC29A1, PADI2, SLC29A4, ADSS1, ENTPD2, CEMIP, SLCO4A1, ACTG1, PRKCA, STEAP2, VEGFA, HIP1, SLC7A2, CYP3A5, FADS1, LRP5, SORL1, B3GALT5, TOX2, PPL, PDK1, INHBB, SAPCD2, EIF4B, ADAMTS15,
TPCN1, MYH10, LRRK2, SGK2, AC007325.2, KANK1, PYGB, RERG, IGFBP3, ZNF692, CARD10, SLC29A2, NT5DC2, JAG2, DBP, STEAP3, DSCAML1, CNTN1, C1orf116, CAMK2N1, ALDOC, ADD3, EGLN3, GTF2IP4, RDH10,
RAP1GAP, FAM13A, ATP11A, ANK3, UPK1B, ACTR1B, FDFT1, LSS, CYFIP2, TBC1D8, MSMO1, MALL, DHCR7, PRKAB2, RIPK4, ZDHHC8BP, NCAPD2, ORAI3, PKP2, ST6GAL2, CYP2S1, CIT, HILPDA, TFPI, FN1,
CAPN5, SLC19A2, KIF20A, DHCR24, ST3GAL1, DNM2, TOMM20, SPDEF, ABCA2, LRP1, ARL6IP5, ITIH5, MLPH, DKK1, SH3BP2, SEMA3B, UNC13A, SLC6A8, PPP1R3C, CYP1B1, MEGF6, MEGF9, LMNTD2, TTYH3, EVPL,
ZNF395, NDRG4, CEACAM6, CREB3L2, SLC4A4, PDLIM5, CNTNAP3, CP, TSHZ1, PYGL, VASN, PAPSS2, PLS1, NDRG1, MVK, NIPAL3, NEFL, PDZD8, PADI3, TMEM37, ACAP3, LOX, TMEM91, MYO15B, IMPDH2

Gene list: Mirna-30E-5P Innate Immunity Viral GSE130005 1
Study: GSE130005
